Organism: Mus musculus
Source: Enrichr library RNAseq Automatic GEO Signatures Mouse
Set type: genes differentially expressed between conditions of a GEO RNA-seq study

Up-regulated or higher (250):
5031439G07Rik, 6430571L13Rik, Abcg1, Acat3, Acot11, Adamts6, Adamtsl4, Adcy9, Adgre1, Akr1c12, Akr1c18, Aldh1a3, Aldh2, Aldh3b2, Aldoc, Alpl, Als2cl, Hap1, Aplp2, Apobec3, Ar, Arhgef11, Armcx3, Armcx4, Atf5,
Atp6v0d2, Atp9a, Azin2, B3galt5, Bcam, C1qtnf12, C3, Cacna1c, Cacna1s, Cavin3, Cbx4, Ccl22, Ccm2, Ccn4, Ccr1, Cd19, Cd200, Cd81, Cebpb, Cited2, Clip3, Clybl, Ccr4, Col18a1, Crebrf,
Csf2rb, Csf2rb2, Ctla4, Ctnnd1, Cysltr1, Dagla, Dclk2, Ddr1, Derl3, Ebi3, Ecm1, Eepd1, Egfr, Egln3, Eif4ebp1, Enah, Fam117a, Fos, Foxf1, Foxp3, G430095P16Rik, Galnt2, Gbp11, Gfi1, Gja1,
Glb1, Gm12185, GM13225, Gm3055, Gm43302, Gm7899, Gpr83, Grn, H2-Aa, H2-Ab1, H2-DMa, H2-Eb1, H2-Oa, H2ac23, Heg1, Hipk2, Hspg2, Idh2, Ido1, Ifngr2, Igfbp7, Igha, Ighg1, Ighg2b, Ighg2c,
Ighg3, Ighm, Ighv1-12, Ighv1-18, Ighv1-19, Ighv1-26, Ighv1-55, Ighv1-64, Ighv1-72, Ighv1-82, Ighv14-2, Ighv14-3, Ighv3-6, Ighv5-17, Ighv5-4, Ighv5-9-1, Ighv8-12, Ighv8-8, Igkc, Igkv1-110, Igkv1-117, Igkv1-135, Igkv10-96, Igkv12-41, Igkv12-44,
Igkv12-46, Igkv13-85, Igkv15-103, Igkv16-104, Igkv17-127, Igkv19-93, Igkv2-109, Igkv2-137, Igkv3-10, Igkv3-12, Igkv3-2, Igkv3-4, Igkv3-5, Igkv4-53, Igkv4-55, Igkv4-57, Igkv4-57-1, Igkv4-59, Igkv4-68, Igkv4-70, Igkv4-72, Igkv5-39, Igkv5-43, Igkv6-15, Igkv6-17,
Igkv6-20, Igkv6-23, Igkv6-25, Igkv6-32, Igkv8-19, Igkv8-21, Igkv8-27, Igkv8-30, Igkv9-120, Iglc1, Iglc2, Iglc3, Iglv1, Iigp1, Iigp1c, Il21, Il9r, Inhba, Inpp5j, Iqsec2, Itga4, Itga7, Itpr2, Jade2, Jchain,
Kcnc3, Kif13a, Kif3a, Lama5, Ldlrad4, Ldlrap1, Lgals3bp, Lgr4, Lsr, Lyl1, Mcam, Mgll, Msc, Mycl, Myo1c, Mzb1, Napsa, Nav1, Nav2, Ndrg1, Nrn1, Osm, Pax5, Paxbp1, Pck2,
Pcx, Penk, Phldb1, Pik3r2, Plcl1, Ccn3, Plxna1, Plxna3, Pou2af1, Pparg, Ppp4r4, Ptger2, Ptgfrn, Ralb, Rps6ka5, Serinc5, Serpinf1, Slc6a9, Socs2, Sorcs1, St3gal2, St6gal1, St8sia6, Stard8, Syt11, Tent5a,
Tex15, Tfdp2, Tg, Tgm1, Tgtp2, Thra, Tiam1, Timd2, Tmtc4, Tnc, Tnfsf11, Tnfsf13b, Tnfsf14, Tox2, Tpsb2, Trat1, Trav7n-6, Trib1, Tspan32, Ttbk1, Vat1l, Zfp395, Zfp831, Znrf1

Down-regulated or lower (250):
1700025G04Rik 2510009E07Rik Aagab Abcb1b Acadl Adcy5 Adgrg3 Ahdc1 AI607873 Alpk2 Ankrd55 Anxa1 Anxa6 Arap2 Arsb Atp8b4 Barx1 Bcl2l1 Bco1 Bend4 Bhlhe40 Bin1 Bmerb1 Bnip5 Bst1
C1qtnf6 Ccdc102a Ccdc136 Ccl3 Cd38 Cd8a Cd93 Chst11 Clcf1 Cldnd2 Clnk Cmklr1 Cnot12 Col6a1 Coxfa4l3 Cracdl Crot Crybg2 Csf1 Ctsd Ctsw Cxcr3 Cysltr2 Dapk2 Dennd4a
Dgkh Dll1 Dnai4 Dock9 Dpy19l1 Dscam Dse Dusp5 Dynlt5 Dyrk2 Efhd2 Enpp4 Entpd1 Epsti1 Erdr1x Errfi1 Etv5 Fam20a Fasl Fbl-ps2 Fcho2 Fcrl6 Fes Fgd6 Fgr
Fhl2 Filip1 Flnc Fndc3a Frmpd4 Furin Gabarapl1 Galnt3 Gas7 Gcm2 Gcnt1 Gdf11 Gdpd5 Gem Ggct Gm10163 Gm10232 Gm13835 Gm5049 Gm6637 Gm8399 Gm9923 Gpr18 Gramd2b Gvin-ps6
Gzmc Gzmf Gzmk Havcr2 Hlx Hmgcs1 Hopx Hs3st3b1 Hsd11b1 Icam1 Ifi204 Ifitm10 Ifitm3 Ifng Ifrd1 Igf2bp2 Il10 Il12rb2 Il18r1 Il18rap Il2rb Ipcef1 Irf8 Irx3 Irx3os
Isg15 Itga1 Itsn1 Jaml Kcnip3 Kcnj8 Klra5 Klrc1 Klrc2 Klrd1 Klri2 Klrk1 Lair1 Lax1 Lgals3 Lss Lta Ly6a2 Lyst Lzts1 Mafb Mctp2 Mgat4a Mmp9 Mon1a
Msmo1 Myd88 Mylip Ncald Nedd9 Nkg7 Nod1 Osbpl8 Otulin P2rx3 Pak6 Pag1 Pik3ap1 Pim2 Plcg2 Plch1 Pld2 Pld4 Plek Pltp Plxdc2 Pmaip1 Ppm1j Ppp1r3b Ppp2r2c
Prag1 Prex1 Prkd3 Prnp Prr5l Prrt1 Prss35 Psd2 Ptger3 Ptpn5 Ptpre Ptprj Pvr Pxylp1 Rab27b Rai14 Rasd2 Rbm6 Reck Rfk Rhbdf2 Rhoq Rin3 Rpl13-ps6 Rpl36a-ps2
Rras2 Rsad1 Rybp Samd3 Sema4a Sema6d Serpina3f Serpinb9 Serpinb9b Serpine2 Sesn2 Sh3bp2 Slamf7 Slc16a6 Slc24a3 Slc28a2 Sntb2 Xdh Sox5 Spns2 Sppl2a Sptbn2 Sulf2 Sytl2 Sytl3
Tafa3 Tbx21 Me1 Tm6sf1 Tmem163 Tmem37 Tnfaip3 Tnfaip8l3 Tnfrsf11a Tnfsf10 Trav7d-6 Trim16 Trim66 Txk Ugcg Ulbp1 Upp1 Usp12 Vash1 Vcan Vegfc Yipf4 Zfp512 Zfp683 Zfp781b

Gene list: T-Bet Endogenous Th2 Th1 GSE38808 1
Study: GSE38808
